# CPC003 VCAP 24H-sb 366791-10.0

Organism: Homo sapiens
Source: Enrichr library LINCS L1000 Chem Pert
Set type: genes differentially expressed after treatment with a drug or compound
Resource: https://clue.io/

Up-regulated or higher (102):
- HOMER2 (homer scaffold protein 2)
- FKBP1A (FKBP prolyl isomerase 1A)
- CMAS (cytidine monophosphate N-acetylneuraminic acid synthetase)
- RELB (RELB proto-oncogene, NF-kB subunit)
- NUDT9 (nudix hydrolase 9)
- OR2W1 (olfactory receptor family 2 subfamily W member 1)
- XK (X-linked Kx blood group antigen, Kell and VPS13A binding protein)
- CLCNKB (chloride voltage-gated channel Kb)
- KLHL35 (kelch like family member 35)
- TM6SF1 (transmembrane 6 superfamily member 1)
- ATN1 (atrophin 1)
- FUT9 (fucosyltransferase 9)
- KDM4A (lysine demethylase 4A)
- IL16 (interleukin 16)
- DTNA (dystrobrevin alpha)
- PPFIBP2 (PPFIB scaffold protein 2)
- PRR16 (proline rich 16)
- RNF167 (ring finger protein 167)
- SNHG20 (small nucleolar RNA host gene 20)
- AKAP8 (A-kinase anchoring protein 8)
- BEST2 (bestrophin 2)
- PPP1CC (protein phosphatase 1 catalytic subunit gamma)
- PRKCH (protein kinase C eta)
- TFCP2 (transcription factor CP2)
- TIMP3 (TIMP metallopeptidase inhibitor 3)
- PRKCI (protein kinase C iota)
- KIAA0509
- MLNR (motilin receptor)
- ASMTL (acetylserotonin O-methyltransferase like)
- CBLB (Cbl proto-oncogene B)
- IGF1R (insulin like growth factor 1 receptor)
- ITGB3 (integrin subunit beta 3)
- HHLA1 (HHLA1 neighbor of OC90)
- IFT74 (intraflagellar transport 74)
- KRT4 (keratin 4)
- ASB4 (ankyrin repeat and SOCS box containing 4)
- YIPF1 (Yip1 domain family member 1)
- IL17RB (interleukin 17 receptor B)
- ITGA5 (integrin subunit alpha 5)
- GABBR2 (gamma-aminobutyric acid type B receptor subunit 2)
- OASL (2'-5'-oligoadenylate synthetase like)
- TAPBPL (TAP binding protein like)
- DBR1 (debranching RNA lariats 1)
- TBX10 (T-box transcription factor 10)
- EPS8 (EGFR pathway substrate 8, signaling adaptor)
- NSUN5P1 (NSUN5 pseudogene 1)
- PSMD10 (proteasome 26S subunit, non-ATPase 10)
- WWOX (WW domain containing oxidoreductase)
- INPP5B (inositol polyphosphate-5-phosphatase B)
- ITGA6 (integrin subunit alpha 6)
- ARID4B (AT-rich interaction domain 4B)
- OR2J3 (olfactory receptor family 2 subfamily J member 3)
- NR4A1 (nuclear receptor subfamily 4 group A member 1)
- TBC1D1 (TBC1 domain family member 1)
- IREB2 (iron responsive element binding protein 2)
- MYO1F (myosin IF)
- FAM234B (family with sequence similarity 234 member B)
- ODAD2 (outer dynein arm docking complex subunit 2)
- MACF1 (microtubule actin crosslinking factor 1)
- PRL (prolactin)
- CHRM2 (cholinergic receptor muscarinic 2)
- ADGRG1 (adhesion G protein-coupled receptor G1)
- PTMA (prothymosin alpha)
- ARHGEF10 (Rho guanine nucleotide exchange factor 10)
- HNRNPH2 (heterogeneous nuclear ribonucleoprotein H2)
- NPR1 (natriuretic peptide receptor 1)
- MDN1 (midasin AAA ATPase 1)
- CAD (carbamoyl-phosphate synthetase 2, aspartate transcarbamylase, and dihydroorotase)
- GTPBP8 (GTP binding protein 8)
- MMP2 (matrix metallopeptidase 2)
- PPP6R1 (protein phosphatase 6 regulatory subunit 1)
- KERA (keratocan)
- PPIA (peptidylprolyl isomerase A)
- BICD2 (BICD cargo adaptor 2)
- HIC2 (HIC ZBTB transcriptional repressor 2)
- LGR4 (leucine rich repeat containing G protein-coupled receptor 4)
- TAX1BP1 (Tax1 binding protein 1)
- MEAK7 (MTOR associated protein MEAK7)
- HAVCR1 (hepatitis A virus cellular receptor 1)
- PTPRF (protein tyrosine phosphatase receptor type F)
- AASS (aminoadipate-semialdehyde synthase)
- ARHGEF4 (Rho guanine nucleotide exchange factor 4)
- ALDH1L1 (aldehyde dehydrogenase 1 family member L1)
- MVB12B (multivesicular body subunit 12B)
- LIMK2 (LIM domain kinase 2)
- DDB1 (damage specific DNA binding protein 1)
- TMED10 (transmembrane p24 trafficking protein 10)
- PMS2P3 (PMS1 homolog 2, mismatch repair system component pseudogene 3)
- TCF12 (transcription factor 12)
- ITGBL1 (integrin subunit beta like 1)
- MSX1 (msh homeobox 1)
- PON1 (paraoxonase 1)
- ACAA2 (acetyl-CoA acyltransferase 2)
- CCKBR (cholecystokinin B receptor)
- IGFALS (insulin like growth factor binding protein acid labile subunit)
- COPZ1 (coat protein complex I subunit zeta 1)
- ADAP1 (ArfGAP with dual PH domains 1)
- PEA15 (proliferation and apoptosis adaptor protein 15)
- MBNL1 (muscleblind like splicing regulator 1)
- ITPR1 (inositol 1,4,5-trisphosphate receptor type 1)
- CDKN1B (cyclin dependent kinase inhibitor 1B)
- KBTBD2 (kelch repeat and BTB domain containing 2)

Down-regulated or lower (75):
ABCF3, ACOT9, ALDH6A1, APBA1, APC2, ARHGAP35, ARPP19, ATP5ME, ATP6V0A2, ATP7A, BABAM2, BLK, BLNK, BMP10, C2orf72, CAB39, CACNA1I, CACNB1, CACTIN, CALHM2, CALM1, CASP2, CELSR3, CENPS, CGREF1,
CHKA, CNTLN, COL8A1, CYB561D2, CYP3A43, DAXX, DHRS2, DNAJC9, DPY19L2P2, DPYD, DSG2, DUSP4, EPOR, ESRRA, ESS2, EXTL1, FAM163A, FGA, FHL2, GOLGB1, H4C4, HADHB, HCG4, HEMK1, HHEX,
IGFBP1, IQGAP1, JADE2, KDR, LINC00574, MSH6, MTCL1, OGFOD2, PGRMC1, PLEKHJ1, PLXND1, PPIE, PRKACA, PSMC6, PTGS1, PVRIG, RETREG2, RPIA, SATB1, SMIM8, SPP1, SPTAN1, TARBP1, TP53BP1, YJU2
